# lovastatin

Organism: Homo sapiens
Source: DSigDB
Evidence: expression signature from Connectivity Map microarrays

Down in HL60 cells (2):
ABCA1, SLC16A3

Up in HL60 cells (1):
KLF2

Up in MCF7 cells (18):
- EGR1 (early growth response 1)
- H3C3 (H3 clustered histone 3)
- JUN (Jun proto-oncogene, AP-1 transcription factor subunit)
- H3C10 (H3 clustered histone 10)
- H3C8 (H3 clustered histone 8)
- HMGCS1 (3-hydroxy-3-methylglutaryl-CoA synthase 1)
- H3C12 (H3 clustered histone 12)
- H3C6 (H3 clustered histone 6)
- H3C4 (H3 clustered histone 4)
- ATM (ATM serine/threonine kinase)
- H3C1 (H3 clustered histone 1)
- H3C2 (H3 clustered histone 2)
- H3C7 (H3 clustered histone 7)
- H3C11 (H3 clustered histone 11)
- ZNF652 (zinc finger protein 652)
- ATF3 (activating transcription factor 3)
- HIRA (histone cell cycle regulator)
- DDIT4 (DNA damage inducible transcript 4)

Down in PC3 cells (2):
- CCN2 (cellular communication network factor 2)
- CCN1 (cellular communication network factor 1)

Up in PC3 cells (6):
- CXCL2 (C-X-C motif chemokine ligand 2)
- RHOB (ras homolog family member B)
- ATF3 (activating transcription factor 3)
- IFIT1 (interferon induced protein with tetratricopeptide repeats 1)
- KLF2 (KLF transcription factor 2)
- OASL (2'-5'-oligoadenylate synthetase like)
